# DIP2B KD human GSE50588 sample 2824

Organism: Homo sapiens
Source: Enrichr library Gene Perturbations from GEO
Set type: genes differentially expressed after knockdown, knockout, mutation or overexpression of the named gene
Resource: http://www.ncbi.nlm.nih.gov/geo/

Up-regulated or higher (321):
ABCF1, ACKR3, ACP5, ACSL3, ADAM17, ADGRE1, ADIRF, AKIRIN1, ALOX5AP, ANKRD46, ANO10, APOBEC3B, APOL3, AQP9, ARFGEF1, ATF5, ATG2A, ATOX1, ATP5F1D, AZIN1, B4GALT5, BASP1, BATF, BATF3, BAZ2B,
BBX, BCDIN3D, BCL2, BEX2, BIRC3, BLVRA, BRI3, BUD23, C6orf58, CALN1, CARHSP1, CASP1, CCL22, CCL25, CCL5, CCND1, CCND2, CCR1, CCR7, CD164, CD226, CD27-AS1, CD38, CD40, CD55,
CD69, CD74, CD82, CD83, CD86, CEBPB, CEP135, CINP, CKB, CLDN12, CLEC2D, CLIP3, CNN3, CORO2A, COXFA4L3, CPSF4, CREBRF, CSTB, CXCL10, CXCL8, CXCL9, CYB561A3, CYP2J2, DAZAP2, DCPS,
DDX60, DHRS7B, DNAJB2, DOCK10, DTX3L, DUSP1, DUSP3, DYNLRB1, DYNLT1, DYRK2, EBI3, EEF1A2, EEF1D, EFNA4, EIF1, ELMO1, EMP3, ENO2, ENPP2, EOLA1, ERH, ERICH3, FABP6, FAM110B, FAM177A1,
FBXO6, FCRL4, FFAR2, FHL3, FKBP1A, FLVCR2, FOXA3, FOXD2-AS1, FSCN1, FTH1P3, FUT8, GABPB1, GBP4, GCNT3, GOLT1B, GPR137B, GPRC5C, GPS1, GUCY1A1, GZMB, HAPLN3, HELZ2, HERC5, HMOX1, HOOK1,
ID2, IER3, IFI27, IFI35, IFI6, IFIT1, IFIT2, IFIT3, IFIT5, IFITM2, IFITM3, IFNA2, IFNAR2, IFNG, IGFBP4, IL13RA1, IL1A, IL40, INPP1, INSIG2, IRAK2, ISCU, ISG20, ITGA1, ITPK1,
IVNS1ABP, JUN, KAT2B, KLF13, KLHL5, KLK1, LACTB, LAG3, LAMP3, LAPTM5, LAT, LCMT1, LCP1, LGALS3, LIPG, LMNA, LOC340357, LOC81691, LPAR5, LRP8, LRRC8B, LTA, LTB, MAD1L1, MAL,
MBNL2, MCM4, MCTS1, MGAT5, MIR302C, MKNK2, MMP7, MREG, MSX1, MT1A, MTF1, MVP, MX2, NECAP1, NECAP2, NFKBIE, NIBAN1, NINJ1, NISCH, NKG7, NPAT, NPC1, NRROS, NUB1, OAS2,
OASL, PDCD4, PDCL3, PIGF, PIGX, PIK3C2A, PILRA, PKHD1L1, PLAAT4, PLAUR, PLEKHF1, PLSCR1, PMAIP1, PNISR, PNPLA8, PPP2R5B, PPP4C, PQBP1, PRNP, PRRT3, PSMD1, PTPN6, PTPRCAP, PURB, PVT1,
RAB29, RAB31, RALGDS, RAN, REL, RGS1, RHEBL1, RHOG, RIPK2, RIPOR1, RP2, RPL23AP64, RPP25L, RRAGC, RSAD2, RTCB, RYBP, S100A10, S100A4, SAMD9, SC5D, SCRN1, SEPTIN1, SERPINB10, SERPINB9,
SH3BP1, SIGLEC14, SIRPA, SLAMF1, SLC2A6, SLC31A2, SLC35G2, SLC3A2, SLC43A3, SLC5A6, SLFN5, SNN, SNX11, SOX9, SRFBP1, SSTR2, STAT3, STX3, STX6, SYNJ2, SYTL3, TAF2, TAF6, TAP2, TCEA2,
TCF12, TCF20, TENT4B, TFB1M, TIGAR, TMEM119, TMEM140, TMEM154, TMPRSS3, TNFRSF11B, TNFRSF4, TNFRSF9, TNFSF4, TNIP1, TRIM6, TSPAN33, TSPAN4, TST, TTF2, TTYH2, TUBB2B, TYMP, UBE2E2, UBE2L6, UCK2,
UNC119, UNQ6494, UPB1, VAMP2, VCAM1, VGLL4, VPREB3, WARS1, WFS1, YBX3, YIPF6, YY1, ZBTB20, ZBTB43, ZC3H12C, ZDBF2, ZDHHC14, ZFP90, ZNF264, ZNF654, ZNF689

Down-regulated or lower (279):
ERAP2, COQ5, PHF19, CPS1, TMEM237, CCDC171, ALG5, CYBRD1, IDH1, SERGEF, RAB38, ARPC5, DAG1, ZNF681, TUBGCP4, CYP1B1, ERGIC3, NEUROG2, FCAR, OGG1, TPI1, CCN2, SMC4, SNHG9, NSF,
NRBP1, CHRNA5, CXXC4, CMAHP, PTPRA, NELFE, ZNF383, GNA15, AEN, ANG, SNRPD1, ACTA2, SKP1, MON2, XIST, PTGR1, XRN2, SLC44A1, CHD1, NDEL1, CAPZB, NDUFA12, ACOT9, PFKFB4, ANXA3,
FAM219B, MCRIP2, GLIPR2, ABRACL, RGS2, HLA-DOA, PLIN5, FAM89B, ADGRG5, SDHA, BABAM1, TPRG1, MYPOP, BCCIP, RHBDF2, POGLUT2, PPP1R21, ARL8B, FGGY, SRF, LXN, STK40, CAPN1, UBE2N, SHQ1,
ARPC5L, ARHGAP33, SNHG17, ITGA4, CTSA, STIM1, TMSB15B, SH2B2, NETO2, PLP2, YWHAE, SLC41A3, WTAP, MGLL, EEF1A1, LPAR6, ADM, MLST8, CDC25B, TCTA, RBM38, FERMT2, TSC22D3, ADD1, SEMA3E,
CIRBP, LAPTM4A, ZBED4, NUFIP2, EIF4A2, CPAP, CLCC1, VCPKMT, CDC50A, GAS2, KDELR1, FLNA, GLT8D1, OAZ2, MRPS18B, SRI, CD151, ATAD2B, SLC25A42, TIGD5, CFDP1, DNAJB9, HLA-DPB1, P4HB, RBMX2,
MIRLET7F1, G6PD, PARS2, PPID, BRK1, NDRG3, GZMH, PGAP2, SUMF2, RPL15, ME3, HMMR, DUSP28, KLF2, BRI3BP, BEND6, ARL2, TXNDC5, DPM3, FAM32A, HSBP1, DIP2B, PFN2, CYP2R1, ACTR6,
IARS2, FAIM, SNX25, TPD52L1, TYMSOS, ARHGAP18, RASSF1, PNOC, ZNF524, GLS, AKT1, CMKLR2, TNFRSF19, CCNJ, GOLGA8B, PLOD3, PRKCH, PIEZO1, FMC1, FLJ41130, CDCA3, EID2B, DALRD3, B9D1, RPL34,
NFIB, TTC38, PDIA3P1, TIMM21, CD27, PIN4P1, CALR, APTX, ARPC1A, SPATA2L, CRYM, ZNF394, FABP4, FDXR, CITED2, UBE2E1, VIPAS39, RUNX3, CYB5R4, KNCN, NUCKS1, TNPO2, MAP3K3, ACCS, CEP55,
ASB8, MCCC1, EOMES, ESYT1, CEP19, RNF114, H1-2, FNDC3A, IFRD2, TXNDC16, HIGD1A, PM20D2, TSLIG3A, MPC1, TAF1C, NPIPB5, PTTG3P, DHX34, PPIB, PON2, ALCAM, FAT1, ERMP1, KAT2A, ATP5MG,
CLDND2, IMPA2, PKP4, PRKAB2, GET3, ANXA1, INIP, NRP1, AMBRA1, SH3GL1, SUB1, DPYD, DCAF4, ZNF384, PARP9, NMI, LSM3, MZB1, IMMT, DNAJC25, RAPGEF2, CDK19, CCNB1, DANCR, CCDC69,
BLCAP, APAF1, RPL5, CAVIN1, RNF4, ASNS, HNRNPA1P33, RAB2A, AP2S1, ABHD10, FASTK, D2HGDH, EIF5, USP1, TTC3, MEPCE, MYBL2, CAPN15, TPK1, ATPAF1, FCER2, MEF2D, TBC1D22A, PLXDC2, TRIB1,
KCTD18, NIPSNAP2, MYCBP, KDM2A

Study: GSE50588
